Organism: Homo sapiens
Source: Harmonizome dataset NIBR DRUG-seq U2OS MoA Box Gene Expression Profiles
Set type: drug perturbation
Association: gene-drug perturbation associations by differential expression of gene following drug perturbation
Measurement: gene expression by RNA-seq

Increased expression (131):
RPL19 NNMT RPL13A RPL28 APRT MRPL13 RPS19 RPL18 MT2A CST3 MT1E C19orf33 GPX4 MZT2A RPL18A TIMP1 RPS9 RPL15 RPS5 MZT2B RPL37 TAGLN RPL36 COX5B SMIM29
FAU RPS10 RACK1 RPL35 KRT17 RPL8 SERF2 C12orf57 RPS15 LY6E RPS27 S100A6 RPL3 RPS11 SSR4 MDK RPL29 NDUFB11 PHC2 RPS2 MAGED2 RPS26 CLPTM1L RPLP1 LARP6
PMEPA1 PFDN5 NOP53 HCFC1R1 KISS1 EEF1D MGST3 IL18 ALKBH7 GSDMD GSTP1 RPL38 RPL31 COX6B1 BLOC1S1 SCAND1 RPS28 TAGLN2 RPS3 PHPT1 CIB1 TXNRD2 NDUFA3 RPL7A ARL2
RPS18 BOK MAF1 KRT81 CSNK2B MYL9 IMPDH2 C19orf81 RPL12 BLVRB TMSB10 NAXE LOXL1 GABARAP CLTB ITGB5 ERGIC3 GAS6 ABHD14A-ACY1 TSTD1 RPL14 PAFAH1B3 SELENOM RPS7 ACTR1B
DNPH1 ETHE1 COX4I1 YDJC RPL4 KRT8 RPL23 RPL10A CSNK1E MICOS13 FAAP20 ELOB DPP7 UBB CBX7 LAMTOR1 TIMP2 MCRIP1 UBXN1 COPE EIF3G RPL35A NDUFB7 TMEM101 TRMT112
TPM2 C5orf46 CNPY3 POLD4 COMTD1 PPOX

Decreased expression (53):
DDIT4, MTHFD2, ANP32A, PGK1, JPT1, RAN, SERPINH1, TPI1, HSP90AB1, UQCRFS1, UPP1, DNAJA1, NES, EXOSC2, TAF9, DHRS2, HSPA1A, AURKA, HNRNPA2B1, GPATCH11, HNRNPDL, PPP1CC, XRCC6, RBM3, PLPP4,
EIF4G2, VCP, COTL1, TFRC, MAGEA4, SCD, CYCS, PBK, PRDX1, FKBP14, SRSF2, CALB2, CCT4, DNAJC5, RTCB, PGRMC1, ELAVL1, SUMO2, YBX1, TMED10, INSIG1, KTN1, MELK, NDUFA10, CSDE1,
SEC13, TMEM126B, CCDC85C

Set: BF-26-MB27_1uM
Dose=1uM, Izorlisib, Phosphatidylinositol 3-Kinase gamma (PI3Kgamma) Inhibitors;Phosphatidylinositol 3-Kinase beta (PI3Kbeta) Inhibitors;Phosphatidylinositol 3-Kinase alpha (PI3Kalpha) Inhibitors targeting PIK3CA, PIK3CB, PIK3CG (Novartis, 49784945)
Link: https://pubchem.ncbi.nlm.nih.gov/compound/49784945
